Set: 24hr phorone (part 2 of 2)
Species: Rattus norvegicus
Database: Enrichr library TG GATES 2020
Set type: genes differentially expressed in rat or human cells and tissues after a compound
Resource: https://toxico.nibiohn.go.jp/english/

Genes, continued:
Rtn4rl1, Rabep1, Fip1l1, Stau2, Gprasp2, Sptlc2, Chaf1a, Gfpt2, LOC102547242, Arl14ep, Fcgr3a, Aldh1b1, Cyp2d4, Ift57, Mipep, Slc25a48, Nop2, Nubpl, Angptl6, Lin7c, Pex5l, Prkcel1, Sdad1, Agrn, Calcrl,
Banf1, Echdc3, Mmut, Pkp2, Epm2aip1, Lgmn, Snrpb2, Bphl, Naa16, Ier5, Tmed3, Fgf21, Gramd2b, Fubp1, Cops3, Pigr, LOC102552369, Slc10a2, Cd99l2, Xrn1, Lgsn, Pdap1, Abcc3, Fermt2, Ribc1,
Msi2, Pla2r1, Khnyn, Large1, Ggact, Trmt61a, Snrpd3, Cep78, Pawr, Arhgap32, Brf2, Fggy, Ncoa5, Micall2, Prps1, Bmp8a, Qtrt1, Htra1, Rhof, Ldhd, Mid1ip1, Procr, LOC100909928, Tcf21, Tyms,
Mdh1, Fasn, Trib3, Lpin1, Siae, Fgfr3, Wac-ps1, Slco1a6, Wdr75, Tmem161b, Lyz2, Ddx18, Extl1, Sin3b, Wwp2, Zwint, Mat2a, Tmem109, Serpind1, Ckb, Psma2, Colec12, Smim11, Nrg1, Uchl1,
Usp3, Eif6, Tmem238, Dnaaf9, Lama2, Mesd, Heatr4, Foxn3, Sri, Tagln2, Cxadr, Plcb4, Nfia, Rpl13a, Creb3, Tc2n, Dlgap4, Zfp143, Pmm1, LOC102548047, Aatf, Ints6, Smtn, Cyp2j10, Junb,
Sik3, Pstk, Bfar, Fabp1, Msn, Smyd5, Eef1g, Ngdn, Nle1, Klf6, Praf2, Sdc2, Hprt1, Ccdc86, Tmem260, Abat, Reep5, Spire1, Etfdh, Mllt3, Slc25a15, Tmx3, Nectin2, Bdh1, Pcmt1,
Cenpn, Nol9, Ppp1r3b, Lto1, Tsen54, GM20498, Cul5, Midn, Lrp3, Hcfc2, Snx8, Gucd1, Scnm1, Homer3, Eif3k, Plg, Rell2, LOC102549726, Ppil3, C3h9orf78, Anapc2, Atg101, Kifap3, Isoc1, Nfe2l2,
Cyp26a1, Gstm7, Lamtor3, Snd1, Tma16, Crebrf, Parvb, Klkb1, Dgka, Ulk2, Actr10, Eps15, Bcl2l11, Ciao2b, Stk17b, Ntmt1, Sult1a1, Psmd3, Coil, Rbx1, Wipi2, Corin, Tsc22d1, Epha2, Efcab7,
Snx10, Gpatch11, Serpina3m, Akr1c12, Nasp, Coq4, Harbi1, Slc35f5, Bank1, Ubash3a, Sectm1b, Sil1, Afmid, Polr1f, Zc3h8, Dnttip1, Mrpl12, Heatr3, Nop9, Tex10, Pyroxd2, Ift74, Klrg1, Med10, Macrod1,
Prkcb, Asf1a, Cbll1, Echdc2, Cxcl13, Med30, Acp1, Agpat2, Plaat3, Plcd4, Rida, PLAC9A, Azgp1, Sh3yl1, Nop56, Fgfr2, Dars1, Emcn, Tfrc, Bex4, Slc20a1, Cdc42se1, Fcf1, Tars3, Ndrg1,
Repin1, Cdkn2aip, C1h11orf24, Polr3d, Snrpe, Cetn2, Zfhx4, Vcf2, Plbd1, Utp4, Smap1, Dpt, C1qtnf5, Hapstr1, Ecm1, Trip10, Mgat4b, Rbpms, Nup93, Klf5, Elof1, Hfe, Sh2b1, Lrrc41, Ano7,
Cd164, Cox17, Cdipt, Ecscr, Nek6, Nr1d1, Tmem135, Slc7a6os, Ftsj3, Cbfb, Thoc2, Bclaf3, Gemin5, Mrto4, Fbxl20, Syncrip, Pla2g2a, Ugdh, Prlr, Nudcd2, Vma22, P4ha1, Tagln, Etnk1, Dusp14,
Snupn, LOC501038, Rdh11, Flad1, Tbpl1, Taf12, Tnrc6b, Tmod3, Slc18a1, Ptges3l1, Adm, Slc22a4, Riox2, Snx24, Pik3c2g, Hsph1, Ifnar1, Nrbp2, Asap2, Morc4, Slco2a1, Prmt5, Mapk9, Ppp1r2, Nup210,
Rora, Acot3, Gckr, R3hdm2, Timm9, Atg10, Vps36, Lurap1l, Lyrm2, Rad1, Proc, Arf6, Thop1, Tomm5, SCPRO2, Dpy19l3, Dnase1l3, Gpr155, Rnf149, Man2a1, Sec22b, Fxyd1, Sf3b5, Itm2b, Glcci1,
Snx7, Clec9a, Cyp2c23, U2af1l4, Psmd9, Tirap, Cars2, Dnase2b, Preb, Vwa8, Ptprb, Hoga1, Mmp19, Dedd2, Tspan12, Mrpl53, Cpsf7, Mrpl38, Anxa3, Nudt14, Gstcd, Jagn1, GM7935, Hyou1, Igsf10,
Adi1, Tcn2, Popdc2, Dio1, Pccb, Ptrhd1, Dot1l, Rae1, Rev1, Dusp18, Abcc4, Ecd, Rnf144a, Anp32b, Ifrd1, Gcnt4, Cdc27, Emc8, Oaf, Nol8, Otud6b, Ubxn1, Nsfl1c, Eif2b2, Mpeg1,
Mavs, Eif2a, Plxnd1, Mtmr11, Nceh1, Map6, Psmb5, Zbtb10, Ppia, Pcmtd1, Nme3, Ube2q2, Ift27, Copg2, Svil, Psmb7, Coxfa4l3, Alg1, Acat2, Echdc1, Serping1, Insig1, Ephx1, Szrd1, Pxylp1,
Diablo, Steap4, Spink1, Cep41, Eps8l2, Tceanc2, Wsb2, Ubxn8, Gas2, C19h1orf198, Cd47, Hao1, COX20B, Gcgr, Eif4h, Ttc3, Gprc5a, Cyp26b1, Ndufaf4, Gipc1, Wdr46, Ddx27, Fem1c, Luc7l1, Wtap,
Aff1, Gpn2, Fbp1, Rexo2, Uroc1, AMD2, Srp14, Zfp511, Arrb2, Krcc1, Cnot4, Eif2s2, Rpl23, Haus5, Gpr37, Bop1, Psmc1, Parva, Atp6v1d, Aifm1, Mak16, Kyat3, Rad23b, Gria3, Hsd17b6,
Tmem184c, H1f0, Hsd17b7, Polr1e, Gnmt, Med29, Enoph1, Arih1, Ndrg2, Apbb3, Slc4a1ap, Gprc5c, Itpa, Rap1b, Mnat1, Igtp, Vmp1, Wdr43, C12h12orf43, Atp6v0d1, Mphosph10, Pnkd, Pdgfra, Pex11a, Stxbp1,
Glipr1, Abcd1, Tmem245, Xkr8, Erp44, Rfc2, Nmd3, Tox4, U2surp, Rhoc, Cklf, Cpz, Lyrm1, Lrif1, Ash2l, Snx12, Ube2v2, Cyp3a23-3a1, Hsp90ab1, Il15, Sgcb, Klhdc8a, Gstp1, Fem1b, Maob,
Krr1, Mtap, Plekhb1, Abcb11, Psd3, Cyp51, Pop1, Ulk1, Tmem97, Gcdh, Rbfox2, Rprm, Pcsk9, Sucla2, Ciapin1, Uba7, Lrp5, Nifk, Commd4, Tmem69, Prodh1, Anpep, Hspa14, Taf1d, Mtch2,
Bgn, Hemk1, Naca, Tbkbp1, Prnp, Lgals3, Abhd10, Mcub, Poll, Syap1, Pcca, Slc39a6, Ubac1, Mocs1, Pabpn1, Krt18, Cln8, Slc25a24, Ccdc43, Gpatch4, Uck2, Mob1b, 2810025M15Rikl, Rbp1, Zpr1,
Tial1, Thg1l, Tubb3, Ubr2, Tcirg1, Slco3a1, Cyp1a2, Xrcc2, Ube2m, Snrnp48, Plrg1, Pfdn4, Ptms, Amz2, Taf6l, Nsdhl, Impact, Onecut2, Actr5, Zyx, Rrp9, Tomm70, Cnih4, Ssbp1, Setd4,
Cidea, Dynlt2b, Rbl2, Snrpa, Ch25h, Tkfc, Abhd2, Abitram, Ubqln1, Shpk, Apex1, Rtca, Psma5, Rac1, Tmem41a, Sys1, Mfsd6, Ddx10, Glrx2, C2cd2, Fam174a, Wbp1l, Ube2e3, Ptpn11, Ccng2,
Prpf38a, Atp2b2, Ahcyl1, Kdm1a, Drap1, Pla2g6, Zfta, Rftn1, Hacd2, Fbxo9, Crebl2, Ddx60, Dhrs7, Hpcal1, Nkiras1, Usp10, Cdk14, Sprr1a, LOC100366216, Rrp8, Psen1, Plcb1, Parpbp, Psmc5, Id1,
Ghrl, Eif3d, Phkb, Grhl1, N4bp2, Tfip11, Loxl1, Phtf1, Zfhx3, Ahsa1, Lrrc59, Gzma, Ctsh, Hint2, Chdh, Hmgcr, Polr3c, Rab43, Igip, Tril, Gabarapl1, Mro, Tfpt, Ccl26, Zfp212,
Carhsp1, Trim27, Kansl1, Bcat1, Dact2, Fosl2, Rgs19, Lin37, Akr1c1, Pgghg, Snx16, Mageh1, Akt1s1, Rnf115, Itga8, Olfml3, Chordc1, Hycc2, Ptk2b, LOC102546572, Hao2, Auh, Ptpn12, Ppp2r1b, Atrnl1,
Ctps1, Slc48a1, Wasl, Tpd52, Cdo1, Col1a2, Hnrnpl, Mapk1, Timcc, Canx, Rusf1, Lnpk, Aldh7a1, Hpf1, Cyp39a1, Dcakd, Prxl2a, Man2c1, C5h1orf159, Ppp3r1, C1qtnf2, Hspb6, Uspl1, Pdia6, Card19,
Elapor1, Slc17a2, Hmgn3, Pecr, Lyst, Tpcn1, Maf1, Rbm17, Gtf2h2, Pcnx4, Dnm1l, Dus4l, Prss23, Pgap2, Pelo, EIF3J1, Ptges3, Cltb, Eif4a3, Cyp3a2, Drgx, Smim29, Ddi2, Smoc1, Rars2,
Ruvbl2, Twf2, Pnpla3, Tmem43, Vwf, Txlng, LOC100911627, Tmem88, Actg1, Exoc3l2, Rnf138, Cbx5, Sbno1, Plgrkt, Bckdhb, Mybbp1a, Phlda2, C4bpa, Elovl5, Gulo, Ess2, Tmem63b, Dynll2, Usp9x, Riok3,
Fnta, Tat, Man2b1, Ca14, Phyhd1, Gtpbp4, C1h19orf33, Msto1, Cab39, Chd6, Rai14, Lrp2, Enpp1, Nufip1, Dcaf11, Sdha, Eif4b, Lin7a, Col13a1, Pafah1b1, Anxa2, Trip4, Agxt, Zfp266, Parp6,
Msmo1, Slco1a4, Rnaseh2a, Hscb, Polr2g, Mical2, Vps37a, Osbpl3, DYNLT1A, Eif2s1, Slc7a5, Clic1, Csnk1e, Cyp2u1, Nat10, Rbm48, Tinf2, Xdh, Crebbp, Aldh4a1, Hhip, Gle1, Fcnb, Twf1, Cdv3,
Acbd6, Ppil4, Ccdc174, Hrk, Skida1, Rb1cc1, Abhd1, Plce1, Thoc1, Hsd11b2, Nif3l1, Ecrg4, Kdr, Nfu1, Pcnp, Cacul1, Luc7l3, Slc46a1, Cyp2f4, Selenbp1, Cited2, Eef1b2, Cyb561d1, Ccnl2, Bcl6b,
Atp6v0b, Yrdc, Prelid3b, Cyb5b, Paxbp1, Specc1l, Ces1d, Slc22a5, Nrip3, Cacna1f, Bcs1l, Rpl23a, Itih2, Zfp322a, Elp5, Ptprs, Plaur, Gphn, Tspan33, Pdp1, Trim2, Cebpz, Eif2s3, Pdhx, GM4961,
2610008E11Rikl, Dnajc18, Zdhhc13, Mme, Ro60, Aasdhppt, Lrat, Tnxb, Gorasp2, Psat1, Vps45, Lsm11, Cdkn2c, Smap2, Gid4, Glyctk, LOC100911553, Srsf6, Tlcd4, LOC102552343, Ddx59, Fabp4, Cdkn1a, Slc19a2, Atp6v1g1,
Ctu2, Prmt2, Edn1, Nudcd1, Cdc73, Man1b1, Nsa2, Rarres2, Rnh1, Fstl3, N4bp2l1, Adtrp, Asb5, Nolc1, Spsb1, Pycr2, Ube2j1, Ifi27l2a, Otub2, Loxl2, Tmem47, C1h19orf48, Fstl1, Lcat, Txnrd2,
Tgfbrap1, Gart, Cryl1, Utp15, Gclc, Bin1, Srp54a, Ppan, Col5a2, Magohb, Sepsecs, Gsr, Adipor2, Rbm27, Slc30a7, Ssx2ip, Ier5l, Bbox1, Zfp688, TCPM1, Afg2a, Gstz1, Sdf2l1, LOC100912031, Kat14,
Rrp15, Serpina4, Marcks, Afg3l2, G6pc3, Tgm1, Nudt5, Mbip, Col18a1, Tspan18, Trmt1, Tango2, Ttc28, Pla1a, Bcap29, Trmt6, Letm1, Tspyl4, Gnpda1, Itgb1bp1, Ywhaq-ps1, Klhl21, Atoh8, Agmo, Dimt1,
Smim8, Snap23, Ift25, Snrpf, Steap3, Dus3l, Tfdp2, Vldlr, Poc1a, Eef1e1, Get4, Pold2, Tmem170b, Shq1, S1pr1, Serpinf2, Med9, Mad2l1, Thbd, Thrb, Itgav, Ube2k, Aldh1l2, Ncbp3, Pals1,
Gabbr1, LILRB4A, Slc66a2, Mpnd, Pdcd2, Inmt, Zswim7, Mamdc2, Pkdcc, Rbis, Grhpr, Eif2s3y, Tmem268, Herpud1, Bmal1, Cfh, Thnsl1, Tacc2, Prkdc, Gars1, Hspb8, Lmf1, Snrpa1, Pwp2, Niban1,
Washc3, Upb1, Ces1e, Mmp10, Tbc1d15, Ndst1, Arpc3, Mtf2, Hacd1, Gga1, CBM2, Ptgr1, Atr, Aplnr, Cct6a, Abca8a, Il18bp, Mfsd1, Arhgap6, Bub3, Xylb, Nop58, Dhx40, Cxcr4, Dhtkd1,
Lyar, Cstf2, Irs3, Lypd8l1, Cdkl5, Ccm2, Dtd1, Cyp3a18, Pgam5, Smad4, Snrpd2, Kank1, Ccdc127, Bag5, Olr1, Pabpc4, Ganc, Cldn4, Itga2b, Mast2, Psmc6, Reln, Actc1, Nme6, Cpb2,
Zfr, Hes6, Gng5, Slc1a5, Eaf1, Odf2, Pld4, Coa4, Zfp148, Gbp7, Gamt, Itgb3bp, Ubxn2a, Cnot7, Adsl, Prcd, Ltbp4, Bcl2l1, Tm2d3, Otud1, Pcyt2, Krt10, Ncaph2, Ttf2, Nfx1,
Clic4, Iyd, Ccdc93, Vill, Nubp2, Mthfd2l, Polr1g, Hmgcs1, Slc25a13, Serf1, Mgll, Rfc5, Ndfip2, Prrc1, Polr2d, Urad, Coa5, St6galnac6, Krt87, Trmt10a, Pdcl3, Pcbp1, Apoa2, Slc35e3, Rbm5,
Ttc4, Pak1ip1, Eif1a, Rrp1, Agpat3, Akr1a1, Ndufs8, Borcs8, Ppp1r7, Foxo3, Dhx30, Rnf128, Adamts9, Nptn, Ssh1, Col6a1, Slc66a1, Thoc6, Cxcl12, Apmap, Serpina6, Arl6ip6, Pxdn, Sema6a, Cyp2a2,
Lsm10, Rhebl1, Uba6, Prune1, Psmd2, Angptl3, Arfrp1, Clcn6, Far1, Serpini1, Stac3, Acd, Cst7, Zfp664, Manbal, Ccng1, Vps26b, Lclat1, Rnf25, Plekha6, Commd2, Katnb1, Acaca, Nap1l1, Coq10a,
Mkrn1, Aga, Rrp1b, Kif23, Rnd1, Pigl, Ugt2b1, Fgr, Prkaa1, Dpysl2, Ythdf2, Utp6, Pdcd10, Pkp4, Mycbp, Cryab, Eif3m, Btg2, Mrpl50, Ltn1, Gata4, Ube2j2, Bnip1, Faap20, Ptgr3,
Tars2, Dpcd, Zbtb20, Kifc3, Nudt4, Slc9a6, Wdr74, Trmt112, Acsl3, Arhgdia, Adprm, Tmem143, Usf2, Mcpt1, G6pc2, Slc23a2, Stk10, Ccdc3, Zfp524, Fam89b, Myl12a, Top2a, Mrc1, Mfsd11, Pgrmc2,
Acadsb, Rab21, Zc3h15, Sparc, Rpp40, Rnf125, Wdr31, RT1-Ba, Exosc4, Arf4, Fgfr4, Cd44, Pi4k2b, Trmt10b, Notch1, Chic2, Psmd6, Orc4, Slc25a10, Atxn7l1, Tmem185b, Slc6a4, Serpina3l, Abracl, Cdk7,
Vps72, Mtmr7, Slc6a13, Rpp30, Cystm1, Snx15, Agfg1, Fgfr1op2, Chmp2a, Abi3bp, Pm20d2, Naa30, Dpys, Nup98, Evl, Psmb8, Pus1, Acadm, Mapre2, Nelfb, Prkaa2, Tfap4, Rap1gap, Atp6v1h, Lmna,
Flvcr2, D2hgdh, Acvr1c, Tpm3, Ctla2a, Znrd2, Sike1, Tti2, Habp4, Riok2, Stard3nl, Gnl3, Mios, St8sia3, Ybx3, Atp6v1e1, Sec11c, Ca3, Blzf1, Btbd10, Thoc7, Rrp12, Sez6, Prodh2, Slc43a1,
Bcl7c, Ift122, Dhx8, Tdp1, E2f5, Ehbp1, Tmem79, Slain2, Ctdsp2, Atp8a1, Dst, Rps6ka3, Mbd2, Hykk, Ppp2r2d, Ppp2r5a, Itih4, Tle5, Zdhhc18, Nr2c2ap, Mettl13, Gnl2, Tle2, Dctn6, Ralgapb,
Abca2, Enpp3, Samd4b, Foxa1, Fdps, Hexim1, Klf12, Dctn5, Hebp1, Spag9, Adra1b, Ccdc34, Psmb9, Desi1, Fkbpl, Cyp2c13, Nsun5, Cdc34, Veph1, Sdr39u1, Ssb, Pcna, Kmt2e, Mdm2, Enpp4,
Capn2, Tmem107, Ptrh1, Cimap1b, Khk, Tet2, Cyp20a1, Ncaph, Cdk1, Ccl4, Ampd3, Tsen2, LOC100912002, Aldh3b1, Lysmd4, Pde3b, Acly, Stk24, Pdcd6ip, Asxl1, Bcl7b, Selenom, Fbxo27, Snrnp27, Cd1d1,
LOC100912602, Tmed5, Scn7a, Stk11ip, Qrsl1, Otud4, Cisd2, Usp20, Maff, Zmym5, Gjb1, Mecr, Efemp1, Rab2a, Nol3, Katnbl1, Gimap4, Stat1, Ptrh2, Clcn5, Lect2, Tmx1, C1S1, Gne, Btbd1,
Gstt1, Cnksr3, Sub1, Arpc5, P2ry2, Ankh, Lrp6, Acss3, Aldh2, NUDT10, Fam168b, Hnrnpdl, Slc10a1, Mrps14, Bysl, Mmd, Rab11a, Dnajb9, Fam32a, Nfib, Ubl7, Mvk, Meox2, Rbm39, Oplah,
Dmac2l, Pltp, Ehd4, Lrrc42, Gdf11, Kin, Stab2, Rdh5, Atrn, Vps13b, Gas5, Tfr2, Agtr1a, Cct4, Mt2, Slc6a9, Msra, Klf4, St6gal1, C8a, Lysmd2, Serpina11, Slc22a1, Whr1, Dusp2,
Arhgap24, Emg1, GM50478, Cux2, Axl, Tnfrsf26, Srpk1, C1rl, Odc1, Pin1, Mmp2, Rpl24, Cfhr4, Eml4, Hspa4l, Lpl, Cyfip2, Pbsn, Pcgf5, Aff4, Nusap1, Pemt, Gsta3, Prc1, Cdca7,
Hspa1a, Dnajc8, Amn1, Pigp, Serpina3c, Cyp2j3, Ripk3, Ugcg, Ddx56, Rbm18, Tgfbi, Rbbp7, Papss2, Srrd, Wfdc1, Acsm3, Coq5, Stxbp5, Dpp4, Ctsc, Acot2, Atp11c, Areg, Pbdc1, Hpgds,
Mix23, Adgrl1, Aaas, Ly86, Klf16, Oser1, Mcm10, Bzw1, Colec11, Eif5a, Ipo5, Fabp3, B3gnt2, Nfkbib, Adamts7, Vipr1, Rps5, Cldn25, Cd69, Slc29a1, Ak6, S100a10, Cask, Agl, Rxrg,
Apon, Tnpo3, Sirt7, Asl, Steap1, Adgra3, Crip2, Nat8, Stat3, Dcun1d2, Wdfy3, Ccdc120, Pus3, Cops5, Ube2l3, Emp3, Csad, Il1a, Pfkl, Eloc, Meis1, Wdr53, Cinp, Mlxipl, Tmbim7,
Timm8a1, Ubqln4, Ddx49, Mrps2, Dpp8, Ccdc68, Gpm6b, LOC100910558, Igfbp4, Gpbp1, Spata33, Rmdn2, Sh3bp5l, Mfap5, Noc2l, Abhd15, Ywhae, Tax1bp3, Papola, Arl6, Hyi, Aspg, Vegfa, Acsm1, Tiprl,
Pdgfrb, Nucb2, Orc3, Wwc3, Ywhah, Dock11, Rab10, Arhgap18, Mtpn, Hspbp1
